# Belumosudil (mesylate)_SHP-77

Organism: Homo sapiens
Source: Harmonizome dataset Tahoe Therapeutics Tahoe 100M Perturbation Atlas
Set type: drug perturbation
Association: gene-drug perturbation associations by differential expression of gene following drug perturbation
Measurement: gene expression by RNA-seq

Belumosudil (mesylate) perturbation in SHP-77 cell line (Tahoe Therapeutics)

Increased expression (100):
- HSP90AA1 (heat shock protein 90 alpha family class A member 1)
- GBE1 (1,4-alpha-glucan branching enzyme 1)
- NDRG1 (N-myc downstream regulated 1)
- HSP90AB1 (heat shock protein 90 alpha family class B member 1)
- MDGA2 (MAM domain containing glycosylphosphatidylinositol anchor 2)
- RPL4 (ribosomal protein L4)
- PLOD2 (procollagen-lysine,2-oxoglutarate 5-dioxygenase 2)
- TPM3 (tropomyosin 3)
- CAMK1D (calcium/calmodulin dependent protein kinase ID)
- UBC (ubiquitin C)
- ZNF292 (zinc finger protein 292)
- BHLHE40 (basic helix-loop-helix family member e40)
- GRB10 (growth factor receptor bound protein 10)
- HSPH1 (heat shock protein family H (Hsp110) member 1)
- VEGFA (vascular endothelial growth factor A)
- NR3C1 (nuclear receptor subfamily 3 group C member 1)
- MCTP1 (multiple C2 and transmembrane domain containing 1)
- BNIP3L (BCL2 interacting protein 3 like)
- ADARB2 (adenosine deaminase RNA specific B2 (inactive))
- MSN (moesin)
- HIVEP2 (HIVEP zinc finger 2)
- KDM4C (lysine demethylase 4C)
- RPL3 (ribosomal protein L3)
- RUNX1 (RUNX family transcription factor 1)
- P4HB (prolyl 4-hydroxylase subunit beta)
- INHBA (inhibin subunit beta A)
- PHLDA1 (pleckstrin homology like domain family A member 1)
- FAM13A (family with sequence similarity 13 member A)
- DUSP10 (dual specificity phosphatase 10)
- MAP2K1 (mitogen-activated protein kinase kinase 1)
- LCOR (ligand dependent nuclear receptor corepressor)
- LRRTM4 (leucine rich repeat transmembrane neuronal 4)
- ZSWIM6 (zinc finger SWIM-type containing 6)
- RNASE12 (ribonuclease A family member 12 (inactive))
- POLR2A (RNA polymerase II subunit A)
- RUNX1T1 (RUNX1 partner transcriptional co-repressor 1)
- ADAM17 (ADAM metallopeptidase domain 17)
- AKAP13 (A-kinase anchoring protein 13)
- UGCG (UDP-glucose ceramide glucosyltransferase)
- APLP2 (amyloid beta precursor like protein 2)
- EGFR (epidermal growth factor receptor)
- RNPS1 (RNA binding protein with serine rich domain 1)
- RPS18 (ribosomal protein S18)
- TIPARP (TCDD inducible poly(ADP-ribose) polymerase)
- HMGCS1 (3-hydroxy-3-methylglutaryl-CoA synthase 1)
- TRIM25 (tripartite motif containing 25)
- CREB5 (cAMP responsive element binding protein 5)
- SP100 (SP100 nuclear body protein)
- EYA2 (EYA transcriptional coactivator and phosphatase 2)
- EIF5 (eukaryotic translation initiation factor 5)
- ABHD3 (abhydrolase domain containing 3, phospholipase)
- NEDD4L (NEDD4 like E3 ubiquitin protein ligase)
- CNOT1 (CCR4-NOT transcription complex subunit 1)
- GLS2 (glutaminase 2)
- ALKBH5 (alkB homolog 5, RNA demethylase)
- RFX2 (regulatory factor X2)
- MEIS2 (Meis homeobox 2)
- IRAK2 (interleukin 1 receptor associated kinase 2)
- FNDC3B (fibronectin type III domain containing 3B)
- DIDO1 (death inducer-obliterator 1)
- SOBP (sine oculis binding protein homolog)
- UNC13B (unc-13 homolog B)
- ATXN1 (ataxin 1)
- ABTB2 (ankyrin repeat and BTB domain containing 2)
- EEF1A1 (eukaryotic translation elongation factor 1 alpha 1)
- USPL1 (ubiquitin specific peptidase like 1)
- NETO2 (neuropilin and tolloid like 2)
- KDM2A (lysine demethylase 2A)
- EGLN1 (egl-9 family hypoxia inducible factor 1)
- WAC (WW domain containing adaptor with coiled-coil)
- EIF4G2 (eukaryotic translation initiation factor 4 gamma 2)
- ELAVL3 (ELAV like RNA binding protein 3)
- CCNY (cyclin Y)
- TSC22D2 (TSC22 domain family member 2)
- SLC2A1 (solute carrier family 2 member 1)
- TNFRSF21 (TNF receptor superfamily member 21)
- NPM1 (nucleophosmin 1)
- FAM219A (family with sequence similarity 219 member A)
- CERT1 (ceramide transporter 1)
- SSBP2 (single stranded DNA binding protein 2)
- MBOAT2 (membrane bound glycerophospholipid O-acyltransferase 2)
- DNMT1 (DNA methyltransferase 1)
- POTEF (POTE ankyrin domain family member F)
- FHIP1A (FHF complex subunit HOOK interacting protein 1A)
- EIF4B (eukaryotic translation initiation factor 4B)
- SEC31A (SEC31 homolog A, COPII component)
- BRD2 (bromodomain containing 2)
- ZNF451 (zinc finger protein 451)
- MBIP (MAP3K12 binding inhibitory protein 1)
- SREBF2 (sterol regulatory element binding transcription factor 2)
- SEC24A (SEC24 homolog A, COPII component)
- SF3A1 (splicing factor 3a subunit 1)
- ASPH (aspartate beta-hydroxylase)
- ELOVL5 (ELOVL fatty acid elongase 5)
- IMPA1 (inositol monophosphatase 1)
- PFKP (phosphofructokinase, platelet)
- MBNL2 (muscleblind like splicing regulator 2)
- TAF3 (TATA-box binding protein associated factor 3)
- AP1M1 (adaptor related protein complex 1 subunit mu 1)
- SRRM2 (serine/arginine repetitive matrix 2)

Decreased expression (100):
- NALF1 (NALCN channel auxiliary factor 1)
- PDE10A (phosphodiesterase 10A)
- PTMA (prothymosin alpha)
- SMYD3 (SET and MYND domain containing 3)
- RIMS2 (regulating synaptic membrane exocytosis 2)
- PDE4B (phosphodiesterase 4B)
- KCND2 (potassium voltage-gated channel subfamily D member 2)
- GRIK1 (glutamate ionotropic receptor kainate type subunit 1)
- TOP2A (DNA topoisomerase II alpha)
- CALCA (calcitonin related polypeptide alpha)
- PEG10 (paternally expressed 10)
- NKAIN2 (sodium/potassium transporting ATPase interacting 2)
- CENPF (centromere protein F)
- IFI6 (interferon alpha inducible protein 6)
- KCNB2 (potassium voltage-gated channel subfamily B member 2)
- HSPA5 (heat shock protein family A (Hsp70) member 5)
- MT2A (metallothionein 2A)
- NCOR1 (nuclear receptor corepressor 1)
- NRG1 (neuregulin 1)
- SNTG1 (syntrophin gamma 1)
- AOPEP (aminopeptidase O (putative))
- CACNA1D (calcium voltage-gated channel subunit alpha1 D)
- HNRNPU (heterogeneous nuclear ribonucleoprotein U)
- RIT2 (Ras like without CAAX 2)
- PCSK1 (proprotein convertase subtilisin/kexin type 1)
- ADGRL2 (adhesion G protein-coupled receptor L2)
- RPL26 (ribosomal protein L26)
- MKI67 (marker of proliferation Ki-67)
- TENM1 (teneurin transmembrane protein 1)
- SYT1 (synaptotagmin 1)
- FGF14 (fibroblast growth factor 14)
- HSP90B1 (heat shock protein 90 beta family member 1)
- ARL6IP1 (ARL6 interacting reticulophagy regulator 1)
- TXNRD1 (thioredoxin reductase 1)
- RPL38 (ribosomal protein L38)
- TENT5A (terminal nucleotidyltransferase 5A)
- CNKSR3 (CNKSR family member 3)
- ROBO1 (roundabout guidance receptor 1)
- SLC7A2 (solute carrier family 7 member 2)
- RPS3 (ribosomal protein S3)
- RPL37A (ribosomal protein L37a)
- FOXC1 (forkhead box C1)
- FTL (ferritin light chain)
- RPS21 (ribosomal protein S21)
- EGR1 (early growth response 1)
- TPT1 (tumor protein, translationally-controlled 1)
- RAD21 (RAD21 cohesin complex component)
- GNL3L (G protein nucleolar 3 like)
- ACTG1 (actin gamma 1)
- IGFBP2 (insulin like growth factor binding protein 2)
- NIPBL (NIPBL cohesin loading factor)
- WSB1 (WD repeat and SOCS box containing 1)
- HNRNPH1 (heterogeneous nuclear ribonucleoprotein H1)
- RPL23 (ribosomal protein L23)
- PEX5L (peroxisomal biogenesis factor 5 like)
- MIS18BP1 (MIS18 binding protein 1)
- RPL37 (ribosomal protein L37)
- PACS1 (phosphofurin acidic cluster sorting protein 1)
- RPL11 (ribosomal protein L11)
- GPC5 (glypican 5)
- PITPNM2 (phosphatidylinositol transfer protein membrane associated 2)
- RPS8 (ribosomal protein S8)
- ZNF804A (zinc finger protein 804A)
- PRKDC (protein kinase, DNA-activated, catalytic subunit)
- SASH1 (SAM and SH3 domain containing 1)
- MYCBP2 (MYC binding protein 2)
- S100A9 (S100 calcium binding protein A9)
- RPH3AL (rabphilin 3A like (without C2 domains))
- NAV2 (neuron navigator 2)
- PTCHD4 (patched domain containing 4)
- CANX (calnexin)
- PTPRN2 (protein tyrosine phosphatase receptor type N2)
- NBEA (neurobeachin)
- NR6A1 (nuclear receptor subfamily 6 group A member 1)
- TMSB4X (thymosin beta 4 X-linked)
- DNAH5 (dynein axonemal heavy chain 5)
- GDAP1 (ganglioside induced differentiation associated protein 1)
- RPL8 (ribosomal protein L8)
- STXBP5L (syntaxin binding protein 5L)
- GARS1 (glycyl-tRNA synthetase 1)
- TCF12 (transcription factor 12)
- PGK1 (phosphoglycerate kinase 1)
- PPARGC1A (PPARG coactivator 1 alpha)
- HNRNPD (heterogeneous nuclear ribonucleoprotein D)
- TUBB (tubulin beta class I)
- IGFBP5 (insulin like growth factor binding protein 5)
- MAP1B (microtubule associated protein 1B)
- RPS6 (ribosomal protein S6)
- RPLP1 (ribosomal protein lateral stalk subunit P1)
- SMC4 (structural maintenance of chromosomes 4)
- EIF5B (eukaryotic translation initiation factor 5B)
- PHF14 (PHD finger protein 14)
- KCTD8 (potassium channel tetramerization domain containing 8)
- IGF1R (insulin like growth factor 1 receptor)
- SEZ6L2 (seizure related 6 homolog like 2)
- RBM25 (RNA binding motif protein 25)
- TMSB10 (thymosin beta 10)
- EIF1 (eukaryotic translation initiation factor 1)
- PELI2 (pellino E3 ubiquitin protein ligase family member 2)
- HNRNPA2B1 (heterogeneous nuclear ribonucleoprotein A2/B1)
